Organism: Homo sapiens
Source: Harmonizome dataset Carcinogenome Chemical Perturbation Carcinogenicity Signatures
Set type: small molecule perturbation
Association: gene-small molecule perturbation associations by differential expression of gene following small molecule perturbation
Measurement: gene expression by L1000 assay

Increased expression (27):
- CLNS1A (chloride nucleotide-sensitive channel 1A)
- NARS2 (asparaginyl-tRNA synthetase 2, mitochondrial)
- EMSY (EMSY transcriptional repressor, BRCA2 interacting)
- ALG8 (ALG8 alpha-1,3-glucosyltransferase)
- PKN1 (protein kinase N1)
- WIF1 (Wnt inhibitory factor 1)
- AAMDC (adipogenesis associated Mth938 domain containing)
- IGF1R (insulin like growth factor 1 receptor)
- CISD1 (CDGSH iron sulfur domain 1)
- GET1 (guided entry of tail-anchored proteins factor 1)
- CDKN1B (cyclin dependent kinase inhibitor 1B)
- RSF1 (remodeling and spacing factor 1)
- SLC25A13 (solute carrier family 25 member 13)
- SQOR (sulfide quinone oxidoreductase)
- THAP12 (THAP domain containing 12)
- TIMM22 (translocase of inner mitochondrial membrane 22)
- RPP38 (ribonuclease P/MRP subunit p38)
- UVRAG (UV radiation resistance associated)
- WDR41 (WD repeat domain 41)
- KCTD14 (potassium channel tetramerization domain containing 14)
- MPC2 (mitochondrial pyruvate carrier 2)
- CNRIP1 (cannabinoid receptor interacting protein 1)
- PRRG4 (proline rich and Gla domain 4)
- SIRT3 (sirtuin 3)
- PLPBP (pyridoxal phosphate binding protein)
- HOXA10 (homeobox A10)
- HOXB9 (homeobox B9)

Decreased expression (12):
- SLC5A6 (solute carrier family 5 member 6)
- GDF15 (growth differentiation factor 15)
- STXBP2 (syntaxin binding protein 2)
- ARID4B (AT-rich interaction domain 4B)
- FBXO7 (F-box protein 7)
- MTERF3 (mitochondrial transcription termination factor 3)
- CIAPIN1 (cytokine induced apoptosis inhibitor 1)
- SLC35F2 (solute carrier family 35 member F2)
- RALGDS (ral guanine nucleotide dissociation stimulator)
- TBC1D16 (TBC1 domain family member 16)
- STK25 (serine/threonine kinase 25)
- MICAL1 (microtubule associated monooxygenase, calponin and LIM domain containing 1)

Set: CRCGN015_MCF10A.WT.HP_24H:O14
catechol 32.97 um perturbation at 24 h in MCF10A.WT.HP (Carcinogenome)
